Mycobacterium tuberculosis_human_monocytes_GSE57736_microbe:236
Homo sapiens, Enrichr library Microbe Perturbations from GEO

Study: GSE57736
Set type: genes differentially expressed after infection
Resource: http://www.ncbi.nlm.nih.gov/geo/

Up-regulated or higher (339):
CLLU1-AS1, LOC286272, FAM177B, NUMA1, MAOA, ADAT2, CFD, MED12, MDN1, UNC5A, DHRS9, AHCY, TCHH, NR1H2, KLF4, RPS6KA1, RHBDD2, S100A16, LOC100128517, ACP2, SLC28A3, NKD1, SLC9A7, JUNB, HK3,
FCRLA, TRPC2, PLCXD1, DLG4, CIT, ANKRD20A2P, NOTCH3, GRAP, HIC1, XIST, C2, NSAP11, ANGPTL4, PSD3, CA2, NEK8, FILIP1L, GALNT9, RGS12, SIGLEC1, SNRNP70, TSPAN10, S100A5, LIAT1, ADAMTS2,
BHLHE41, RALY, COLEC12, WDR38, ARMH1, SLC22A2, CD52, FHL3, LRPAP1, ENG, MS4A6E, PRDX2, SERINC2, MLYCD, SATB2, LMAN2, GPRC5B, SDS, SIGLEC11, RGS20, TCN2, PPARGC1B, LOC100128219, OTUD7B, GSN,
REEP2, LOC100129324, PEX6, ITGAM, MIR7-3HG, RHOV, HCP5, RGL3, DOK2, NCAM1, TAX1BP3, JUND, ST14, FCHSD1, MAP3K21, GDPD5, RTL8B, SH3BP4, CES1, GAS2L2, CES1P2, E2F4, UNCX, CMKLR1, IQGAP3,
THBS1, LOC81691, FAAP24, TYK2, TMED1, CD36, RHOC, SDCBP2, TCTN2, HCG4B, GMPR, LPL, MOGAT1, IL1R2, PCDH19, C1QC, H2AC16, OR10G8, EFNB2, PAQR5, LGALS4, NCKIPSD, HMGA1, FABP5, HSD17B14,
PDGFRL, VMO1, ITGB7, SLC37A2, ARF1, NUPR1, RNASE3, SPN, BCL2L1, PPBP, DIXDC1, ZNF76, LIPA, LCE6A, LGALS9, GPC4, SSTR3, LOC644339, GRHL2, IFI27, POTEF, AGRP, PPM1M, U2AF1L4, FFAR2,
COQ8B, CD9, APOC2, APOE, MSR1, TMEM176B, ADGRE4P, VWA5A, PLXNB2, SLC6A18, HEPACAM2, RNASE6, ADGRG3, CLN3, LST1, PLD3, ROGDI, LOC554223, MST152, ALDH3B1, TMEM95, RNASE2, DGAT2, APCDD1L, CHMP4B,
OR2T27, CCDC40, FCER2, TTYH2, RNASE4, PDE1B, PDGFRB, COL6A1, CCDC9, FDXACB1, LOC283861, TEX22, SPINT1, FLJ45482, PIK3R6, SLC9A7P1, PTGES, CSF1, RACGAP1P1, DNAJC22, LOC389831, TMEM150B, ARHGAP44, TGIF2, FBP1,
PLBD1, PRKAG1, MOB3B, SLC7A8, RNASE1, LOC148413, ASPRV1, TLCD3B, ESRRG, LOC100131242, EEF2, SLC44A2, TEX264, WDR25, CFB, KCNK9, GAMT, SNAI3, DEFB130A, ANP32D, DDTL, ZNF22-AS1, MS4A14, CLEC6A, PIK3R5,
PECAM1, G6PD, ICAM4, GRIK1-AS1, NEDD9, SIRPD, LOC143666, CARMIL1, PTPRO, OR2AG1, TMEM91, CLEC10A, UBXN11, TG, PARVG, KRT79, DEFB1, IST1, VSIG4, SLC13A3, TSPAN32, ANGPTL6, DRD5, FSCN2, SHOX2,
KLHDC8B, CCND1, H2BC21, APOC1, TMEM176A, USF1, TUT1, C1QA, SHF, CAMK1, SLC6A17, LOC729995, HCAR2, NUP188, DHDH, PYM1, CLEC1A, FCN1, GFRA1, ACTR1B, H6PD, TMPRSS2, CD40, GPX3, CDH7,
MYO1D, NUTF2, H4C5, FAM156B, PLIN5, STIP1, LOC644794, TAFAZZIN, TTC4, SPOCD1, VWF, HAB1, ARHGEF15, CD74, DZIP1L, ASCC2, RCC1L, AXL, KCNK13, TONSL, TGM2, STX1B, SUN2, CELA2A, STARD10,
KCNH2, PDK4, NGRN, APBB2, DPYSL3, IFI6, TAS2R5, FOXD3, LOC100652807, LY6E, SLC27A3, ZDHHC18, AQP3, MNDA, TBX1, SERPINE1, ACOT11, TMED9, CEBPA, OR8B3, BMERB1, CD180, DDX24, SCN3A, TTC41P,
PROM2, PCOLCE2, KCNJ11, ICAM5, PPAN-P2RY11, SIGLEC12, TREM2, HSD11B1, LPAR2, ACP4, SLC30A3, MLXIPL, CNPPD1, SLC6A8

Down-regulated or lower (261):
S1PR1, KIF26A, CLIC3, LOC339988, MNAT1, COL4A2, MT1H, CSNK1A1L, POU2AF1, CD8B, PECR, TESC, LY75, ANKRD22, MAL, TXNDC16, HECW2, P2RY8, ZNF880, MMP1, ARNT2, LINC00189, TTTY15, DTL, ARL4C,
TMEM182, ZAP70, LBH, TCF7, CD3G, OLFM4, NXPH4, TRAF5, PRUNE2, MISO1, RBP4, SPOCK2, FGFBP2, ZFY, MIP, CD226, SEPTIN7P2, ZNF286B, ADGRE1, DNAH10, ZDHHC22, LINC00165, CPNE5, FEZ1, NKG7,
NDN, MS4A1, MMP11, MT1L, DGKG, LOC284263, USP9Y, ARHGAP23, TMEM204, NOX1, AACSP1, CXCR6, TM4SF1, IL24, LRRD1, CD247, FAM20A, GPAM, ZG16B, CD69, ERAP2, GLIS3, DDX43, ASF1A, NKX3-1,
GRK4, IQGAP2, EIF1AY, PPP1R14C, IRF5, FAM43A, ZNF107, GINS1, H3C6, GNLY, NRG4, PDCL3, PMP22, CD8A, TMEM54, TRIT1, OSBPL7, LOC100128697, IL2RB, GGT5, DCLK3, SVIP, ADAMTS14, RCHY1, ANXA3,
PPM1H, TMEM14A, RASL10B, KIR2DS2, HES1, TGM6, NDFIP2, TRIM54, ZSWIM5, IL2RA, RHOA, NLRC3, BEX1, NACA4P, APOL5, ZNF519, GZMK, PABPC3, PROK2, PTX3, CELF3, SNHG4, LY6K, ADAM19, SLCO4A1,
HTR3A, KDM5D, FARP1, CCR7, SP6, CUZD1, ZNF516, P2RY6, RPS4Y2, ABHD13, CCNE2, ZBP1, UTY, KLRB1, WNT1, EID1, DEFA3, CD5, RIT1, GPX7, CD93, PVRIG, ARVCF, LOC729696, STK39,
LRRCC1, SSTR2, KATNAL1, ATP2B4, TNFRSF13C, LOC644083, SAAL1, LAG3, PLAAT3, ZNF530, ATF6B, SNORD116-19, RUFY3, AMDHD1, RPS4Y1, GZMH, PRDM8, HS3ST1, GZMB, CD2, LRIT1, UBE2Q2P2, CENPM, IL26, CACNA2D3,
SNRPD2P2, FBXO10, ZNF300P1, AOC2, JCHAIN, SCML4, SKAP1, BCL11B, TNFRSF25, IFITM1, RHEBL1, CD3D, IL36G, SIGLEC15, GAS7, EBI3, GIMAP7, EGR1, MIAT, CST7, ITGA1, BEGAIN, TMIGD2, AFDN, DYRK3,
BATF, SIGLEC5, HPSE, IL12B, WIPF3, TDRD3, GIMAP6, LOC646214, MED29, RAB3IL1, GZMA, PLAAT4, ADGRG1, MT1M, IL32, CD6, GFUS, FGF2, DDX3Y, GPR171, DDIT4L, TENT5C, SLC25A37, CATSPER2, CCDC9B,
KLF12, MUCL1, ASAH2, COL1A2, CD19, GIMAP1, IGLL5, RGL1, HAPLN3, NTSR1, CD79B, CXorf49B, DKFZP451A211, TMOD2, ANO8, TXLNB, TMC4, MCOLN2, FAM24B, FBXW10, LRRC4, ZNF280B, GNG2, GNG11, ABLIM1,
SYNE2, LRP8, EIF5A2, EGR3, B4GALNT1, TAT, ZNF571, CLECL1, LOC100289090, CALHM6, RNF125
